Gene list: 9hr ticlopidine
Species: Rattus norvegicus
Database: Enrichr library TG GATES 2020
Set type: genes differentially expressed in rat or human cells and tissues after a compound
Resource: https://toxico.nibiohn.go.jp/english/

Genes (219):
Fitm2, Nup153, Mmgt1, Zwint, Psmc6, Gstm4, Cep76, Psmd5, Noc2l, Creg1, Pak1ip1, Gar1, Arpp19, Pmepa1, Hdac11, Acsm5, Stbd1, Tmem33, Tubb4b, Ctps1, Acyp1, Gsr, Asf1a, Gclc, Cryz,
Rab40b, Pdzrn3, LOC102555400, Insig2, Tyw1, Ptpn21, Ca14, Cdc73, Nars1, Arhgef3, Aco2, Htatip2, Tsku, Nploc4, Mrpl49, Rnf6, Fam89a, Ndufaf4, Slco2a1, Il1r1, Gsta3, Stip1, Limk2, C1qtnf2, Akr7a3,
Wdr3, Lysmd2, Cdkn2aip, Phf6, Cebpz, Parp1, Spink1, Sgk1, Psmd4, Map2k6, Fubp1, Psmb3, Mrps18b, Unc5cl, Psmc5, Timeless, Cyp26b1, Ugt2b1, Gtf3c3, Sash1, Psmd3, Setd4, Tsen2, Prodh2, Cdt1,
Slc16a6, Reps2, Cited2, Gtf2h1, Ly86, Cndp2, Plaa, Pex11a, Stard13, Tfrc, Rell1, Snx10, Kxd1, BCL2A1A, Hsph1, Ltv1, Zfand2a, Mpg, Fmo4, Eif2b3, Sema3c, Vps26a, Alas1, Gch1, Chordc1,
Vav2, Sh3bgrl3, Acyp2, Asns, Dusp7, Adh1c, Iars1, Shank2, Hmgcr, Usp14, Ubxn4, Ufd1, Xpnpep2, Srxn1, Rhbdd1, Cers6, Anxa7, Synj2, Tbl3, Nceh1, Unkl, Mlf2, Fgf21, Txnl1, Nolc1,
Tinf2, Mrps2, Serpina3m, Fcer1g, Gadd45a, Echdc3, Ubqln2, Pla2g4a, Popdc2, Psma5, Mtmr7, Hmox1, Shc1, Osgin1, Ppid, Lrat, Psma1, Myo1b, Zfp385b, Entpd5, S100a9, Clock, Psmc3, Cxcl13, Slc3a2,
Hsp90ab1, Smoc1, Tcea3, Sqstm1, Yars1, Hspb8, Rdh5, Plekhf1, Tex2, Tubb2a, Cavin3, Atf4, Fxyd1, Tyrobp, Card10, Myo1d, Ddb2, Gas5, Adamts7, Adh4, Abcb1a, Polr1f, Fnip2, Psat1, Parp4,
Txnrd1, Ppcs, Cyfip2, Por, Jam3, Msantd2, Galnt1, Usp10, Abcc4, Tuba4a, Pkdcc, Ttc39b, Slc35e3, Mdm2, Anpep, Psmc2, Acot2, Il33, C1h19orf12, Prelid2, Sephs2, Ghitm, Ddx42, Psmc1, Hamp,
Kmo, Me1, Syf2, Plin2, Ptdss2, Nsfl1c, Elapor1, Serinc5, Psmd12, Topbp1, Abhd4, Psmd14, Otub2, Tm2d3, Etfrf1, Slc44a4, Psmd7, Gadd45b, Arhgef26
